Organism: Homo sapiens
Source: Enrichr library LINCS L1000 Chem Pert
Set type: genes differentially expressed after treatment with a drug or compound
Resource: https://clue.io/

Up-regulated or higher (121):
- ADD3 (adducin 3)
- ADH1B (alcohol dehydrogenase 1B (class I), beta polypeptide)
- ALDH1A2 (aldehyde dehydrogenase 1 family member A2)
- ALDH1A3 (aldehyde dehydrogenase 1 family member A3)
- ALDH5A1 (aldehyde dehydrogenase 5 family member A1)
- ASPN (asporin)
- ASRGL1 (asparaginase and isoaspartyl peptidase 1)
- ATF3 (activating transcription factor 3)
- BBLN (bublin coiled coil protein)
- CADM1 (cell adhesion molecule 1)
- CCL5 (C-C motif chemokine ligand 5)
- CD302 (CD302 molecule)
- CFD (complement factor D)
- CILP (cartilage intermediate layer protein)
- CKB (creatine kinase B)
- CLEC2B (C-type lectin domain family 2 member B)
- COL5A2 (collagen type V alpha 2 chain)
- COTL1 (coactosin like F-actin binding protein 1)
- CXADR (CXADR cell adhesion molecule)
- CXCL8 (C-X-C motif chemokine ligand 8)
- CYP2E1 (cytochrome P450 family 2 subfamily E member 1)
- DBN1 (drebrin 1)
- EIF5A (eukaryotic translation initiation factor 5A)
- EPB41L3 (erythrocyte membrane protein band 4.1 like 3)
- EPCAM (epithelial cell adhesion molecule)
- EPHX1 (epoxide hydrolase 1)
- ESR2 (estrogen receptor 2)
- EXPH5 (exophilin 5)
- FOLR1 (folate receptor alpha)
- FOSB (FosB proto-oncogene, AP-1 transcription factor subunit)
- G0S2 (G0/G1 switch 2)
- GABARAPL1 (GABA type A receptor associated protein like 1)
- GALNT12 (polypeptide N-acetylgalactosaminyltransferase 12)
- GAMT (guanidinoacetate N-methyltransferase)
- GPM6A (glycoprotein M6A)
- GPNMB (glycoprotein nmb)
- GPX1 (glutathione peroxidase 1)
- GSTM3 (glutathione S-transferase mu 3)
- GUCY1B1 (guanylate cyclase 1 soluble subunit beta 1)
- GUK1 (guanylate kinase 1)
- H1-2 (H1.2 linker histone, cluster member)
- HCAR3 (hydroxycarboxylic acid receptor 3)
- HEG1 (heart development protein with EGF like domains 1)
- HERC5 (HECT and RLD domain containing E3 ubiquitin protein ligase 5)
- HOMER2 (homer scaffold protein 2)
- IDO1 (indoleamine 2,3-dioxygenase 1)
- IFI6 (interferon alpha inducible protein 6)
- IFITM1 (interferon induced transmembrane protein 1)
- IFITM2 (interferon induced transmembrane protein 2)
- IFITM3 (interferon induced transmembrane protein 3)
- IGFBP7 (insulin like growth factor binding protein 7)
- IL1R1 (interleukin 1 receptor type 1)
- ISYNA1 (inositol-3-phosphate synthase 1)
- ITGA4 (integrin subunit alpha 4)
- ITGB5 (integrin subunit beta 5)
- KCNJ2 (potassium inwardly rectifying channel subfamily J member 2)
- LAMP3 (lysosome associated membrane protein 3)
- LCN2 (lipocalin 2)
- LHFPL6 (LHFPL tetraspan subfamily member 6)
- LRBA (LPS responsive beige-like anchor protein)
- LYN (LYN proto-oncogene, Src family tyrosine kinase)
- MAOA (monoamine oxidase A)
- MEIS2 (Meis homeobox 2)
- METRN (meteorin, glial cell differentiation regulator)
- MFAP5 (microfibril associated protein 5)
- MID1 (midline 1)
- MSN (moesin)
- MSX1 (msh homeobox 1)
- MT1M (metallothionein 1M)
- NDN (necdin, MAGE family member)
- NRGN (neurogranin)
- NTS (neurotensin)
- OLFM4 (olfactomedin 4)
- OPHN1 (oligophrenin 1)
- P4HA1 (prolyl 4-hydroxylase subunit alpha 1)
- PDK4 (pyruvate dehydrogenase kinase 4)
- PECAM1 (platelet and endothelial cell adhesion molecule 1)
- PFKM (phosphofructokinase, muscle)
- PLS3 (plastin 3)
- PODXL (podocalyxin like)
- POLR2L (RNA polymerase II, I and III subunit L)
- PRKACB (protein kinase cAMP-activated catalytic subunit beta)
- PRKAR2B (protein kinase cAMP-dependent type II regulatory subunit beta)
- PROM1 (prominin 1)
- PSAT1 (phosphoserine aminotransferase 1)
- PSPH (phosphoserine phosphatase)
- PTGS1 (prostaglandin-endoperoxide synthase 1)
- RAB2A (RAB2A, member RAS oncogene family)
- RBP1 (retinol binding protein 1)
- REG1A (regenerating family member 1 alpha)
- RHOV (ras homolog family member V)
- RRAGD (Ras related GTP binding D)
- RSAD2 (radical S-adenosyl methionine domain containing 2)
- SAP18 (Sin3A associated protein 18)
- SCD5 (stearoyl-CoA desaturase 5)
- SEL1L3 (SEL1L family member 3)
- SEPTIN6 (septin 6)
- SERPING1 (serpin family G member 1)
- SORD (sorbitol dehydrogenase)
- STC1 (stanniocalcin 1)
- SYBU (syntabulin)
- TCEAL9 (transcription elongation factor A like 9)
- TCF4 (transcription factor 4)
- TFPI2 (tissue factor pathway inhibitor 2)
- TGFA (transforming growth factor alpha)
- TKTL1 (transketolase like 1)
- TMEM158 (transmembrane protein 158)
- TMSB15A (thymosin beta 15A)
- TSPAN4 (tetraspanin 4)
- TTC3 (tetratricopeptide repeat domain 3)
- UCHL1 (ubiquitin C-terminal hydrolase L1)
- UQCR11 (ubiquinol-cytochrome c reductase, complex III subunit XI)
- VAMP7 (vesicle associated membrane protein 7)
- VWA5A (von Willebrand factor A domain containing 5A)
- WNT4 (Wnt family member 4)
- WSB1 (WD repeat and SOCS box containing 1)
- XAF1 (XIAP associated factor 1)
- XPNPEP1 (X-prolyl aminopeptidase 1)
- ZDHHC11 (zDHHC palmitoyltransferase 11)
- ZMYM2 (zinc finger MYM-type containing 2)
- ZSCAN18 (zinc finger and SCAN domain containing 18)

Down-regulated or lower (117):
ABCF3, AKR1C1, AKR1C2, AKR1C3, ARL6IP1, ATMIN, ATP1B1, BAG3, BAMBI, BCL2A1, BTG1, C2CD5, CA12, CACYBP, CCNA2, CD164, CDC123, CDC20, CDC42EP4, CDK1, CEBPB, CREBBP, CRYBG1, CSNK1D, CXCL14,
DHRS2, DKK1, DLK1, DNAJA1, DNAJB1, EAPP, EIF5, FOXJ3, GATA3, GCH1, GINS1, GLOD4, GRWD1, H2AX, H2BC8, HPGD, HSPA1A, HSPA8, IDI1, IER5, IGF1R, IGFBP4, JCHAIN, JMJD6, KPNA2,
KRT14, KRT15, KRT17, KRT6B, KRT7, MAL, MARCKS, MELK, MREG, NCOA3, NOL11, NOP56, NR2F2, NUP62, NXT1, OPN3, PARP2, PCNA, PEG10, PHF20, PIGC, PLK1, POLE2, POLG2, POP4,
PRNP, PRP4K, PUF60, RAE1, RNPS1, RPP38, S100A8, S100P, SERPINB5, SFN, SLC19A2, SLC38A2, SNRPB2, SNX5, SOX4, SOX9, SPINK1, SRGN, TACSTD2, TBL1XR1, TBP, TIMM9, TM4SF1, TM9SF3, TNS3,
TOB1, TOB2, TRIM29, TSKU, TSPYL5, TUBA4A, TUBB2A, TUBD1, TXLNA, UBE2C, USP7, VCAM1, VGLL4, XBP1, XPO7, ZFP36L2, ZNF185

Gene set: LJP007 MCF7 24H-dinaciclib-3.33
